Kanamycin-6584 uM in DMSO-Rat-Primary rat hepatocytes-1d
Rattus norvegicus, Enrichr library DrugMatrix

Set type: genes differentially expressed in rat or human cells and tissues after a compound
Resource: https://ntp.niehs.nih.gov/drugmatrix/

Up-regulated or higher (270):
Apoe, Arhgap21, Guk1, Ei24, Serpinb9, Furin, Tmem128, Dio3, Npc2, Aph1a, Cfl1, Lamtor1, Pon1, Tagln2, Cr1l, Mpc1, Tagln, Cstb, Adprs, Immt, Cpb2, Nme2, Vtn, Plk2, Pole4,
Hadh, Bri3, Ntmt1, Tmem205, Smarce1, Snw1, Ankrd9, Rarres2, Tmem97, Ppp1r14a, Myadm, Rybp, Nsmaf, Lamp2, Nipsnap3a, Eef1g, Eef1b2, Klf6, Olig1, RGD1565157, Lypla2, Atp6ap2, Atp5f1c, Fads3, Tprg1l,
Wbp2, Mrpl28, Cnp, Fam107b, Rpl32, Tatdn2, Cmbl, Atp5mc2, Slc66a2, Ppp1ca, Dstn, Cd302, Cox7b, Atp5mf, Ndufb7, Khk, Swi5, Hspa4, Sumo3, Tmem223, Tnfrsf12a, Sccpdh, Ccn2, LOC689601, Clp1,
Dek, Ang, Zdhhc16, Rexo2, Rnf5, Ccdc86, Rpl35a, Tmem256, Rpl39, Ndufs7, Dohh, Pdcd6ip, Ybx1, Sdhb, Cxcl1, Ssr2, ARD1, Hmgn1, Cd14, Tsku, Cmpk1, Skap2, Man1b1, Ssna1, Lurap1l,
Ngdn, Znrf1, Vdac3, Brk1, Ca3, Dnajc3, Atp6v0b, Hspb8, Anxa5, Eif3g, Ilk, Txn1, Tpt1, Selenoh, Atp5mc1, Tceal9, Htra1, Pfdn2, Cfi, Tmed9, Cisd1, Tsen34, Wfdc2, Urm1, Tes,
Itih3, Snrpel1, LOC302085, Ethe1, Jtb, Pmvk, Nrep, Rbm3, Pdlim1, Sec11a, Ndfip1, Nme3, Psmb3, Use1, Atp5mc3, Slc31a2, Nop58, Cox17, Uba2, Dalrd3, Bax, Dnlz, Plpp2, Dync1i2, Srsf11,
Timm8a1, Yrdc, Glod4, Ints13, Tubb4b, Lamp1, Rps3a, Hsbp1, Comtd1, Trir, Nek9, Bmp1, Fetub, Mxd4, Jagn1, Serpina3c, Atp5po, Llph-ps1, Ccng1, Tmem176a, Mrpl16, Zfp36l1, Ppp2ca, Apoa2, Rnps1,
Gnb1, Tgm2, Acta1, Smpd1, Ube2g2, Carhsp1, Spp2, Slc22a1, Bnip3l, F10, Cdh17, Dnpep, Mal2, Ndufa3, Lmcd1, Cyp2c22, Wdr83os, Vkorc1, Ier2, Rras2, Acta2, Ythdf1, Trim28, Btg2, Rps15,
Ythdf3, Uxt, Gadd45a, Vrk3, Glul, Rps10, Pdzd11, Lgals3, Cav1, Mrpl53, Btg3, Nit1, Sncg, Wsb2, Osgin1, Pgk1, Map2k5, Tuba1b, Cox5a, Psenen, Urah, Cycs, Tfrc, Psme2, Mrps7,
Rbp1, Sh3bgr, Ndufb5, Rbis, Hprt1, Pacsin3, Acly, Ddx39a, Pck1, Bsg, Ndufb8, S100a10, C1h11orf58, Dio1, Acadvl, Chrac1, Uqcrh, Mvk, Park7, Rpl23, Etfb, Ppdpf, Rnase4, Mterf4, Acaa2,
Raly, Phlda3, Shb, Cks2, Isca2, Pacc1, Mgat4b, Itm2c, Aldh3a2, Bola1, Xylb, Rps11, Fbl, Ldha, Eif2s1, Commd5, Rps17, Atp5f1a, Micos10, Rps6

Down-regulated or lower (330):
Snrnp27, Ptgr1, Cavin3, Trim27, C13h1orf115, Eif2s2, Rack1, Nptxr, Rps7-ps20, RGD1309362, Araf, LOC100125365, Ctsl, Hsd17b6, Tmed10, Cxcl9, C1qa, Canx, Atp2b1, Eif3h, Nlgn2, Creld2, LOC100910973, Col4a1, Pecr,
Ctf1, Cd1d1, Hnrnpk, Atp1b1, RT1-Da, Glod5, Cdv3l1, Rbpms2, Hmgn3, A2m, Apoa1, Hnrnpm, Esd, Plat, Ugdh, Rrp7a, Col4a5, Ephx1, Nedd8, Id3, Nedd4, Tomm22, Psma1, Abcb6, Timm10,
Cops2, Ugt2b15, Fkbp1a, Gnai3, Serpina3n, Tspan3, Lyplal1, Ahcy, Apcs, Anp32e, Uso1, Isg20l1, Bud31, Atosb, Vegfa, Aifm1, Fth1, Kti12, Tmem147, Tyrobp, Cops9, Mrps35, Flna, Alb, Nsun2,
Rpl10, Irf2bpl, Srd5a1, Gfer, Avpr1a, Pah, Afg3l2, Capn15, Creg1, Hspa5, Manf, Adi1, Plaa, Rhoa, Ubl3, Ptpn21, Psma5, Eif5, Alcam, Septin9, Gda, C17h6orf62-ps1, C9, Notch2, Churc1,
Slc4a4, Mrpl17, Inhbe, Gstp1, RGD1563521, Srxn1, Psmc2, Psmc1, Gars1, Secisbp2l, Dynll1, Gstm1, Gsta3, Pawr, Ube2l6, Hspa8, Serp1, Vim, Cdc50a, Acsl4, Slc39a4, Mgst1, Ergic1, RGD1564906, Prdx2, Kdelr2,
Npm1, Eif4ebp1, Cp, Zfand6, Ppp2cb, Usp14, Anp32a, Reep6, Babam2, Selenbp1, LOC120102456, Pdia4, Xpo7, Ptprj, Pdlim5, Rps5, C1qbp, C1qb, Sult1a1, Gclc, Tmed7, Minpp1, Ctsf, Rheb, Psmg1,
C4bpa, Prps1, Timm23, Tmem222, Bag1, Med1, Ankrd13c, Cdh1, Zc3h15-ps3, Hmga2, Popdc2, Kdelr1, Btf3, Pgap6, Kars1, Gpat4, Rpl6, Slc48a1, Akt1, Hnrnpa1, Pnpla2, Baat, Lsr, Chmp5, Vmp1,
Litaf, Slc40a1, Sptbn1, Erlin1, Glyatl2, Mfge8, Hspe1, Orm1, Gsta2, Cmc1, Unc50, Mrpl9, Ybx3, Dusp3, Dst, Slpi, G0s2, Sert1, Lcn2, Ces1c, Hikeshi, Sdf2l1, Ccdc51, Elp2, Copa,
Tacr1, Bcap31, Krcc1, Pabir1, Sparc, Cd74, Ipo7, Dlat, Gc, Ostf1, Rps19, Perp, Adtrp, Copz1, Cops4, Hp, Vdac2, Rab11fip5, Ccdc47, Ube2b, Pnp, Map2k1, Msmo1, Xpo1, Serpina10,
Sephs2, Larp7, Akr1b15, Ldhal1, Dpp4, Alg5, Calm2, Stat3, Alad, Nqo1, St3gal6, Mrfap1, Clcn1, Rab5if, Rbbp7, Dusp7, Pgam1, Slc2a1, Yipf5, Tmem14c, Slc25a4, Apoc1, Arf4, Ap2m1, Bpnt1,
Banf1, Pttg1ip, Mrpl10, Rab6a, Lars1, Cul3, Arhgap8, Sf3b2, Comt, Shmt2, Naxd, Ctsz, Anpep, Tjp1, Irf7, Tcp1, Gabarap, Tent2, P4hb, Rps8, Psmd5, Eif3a, Golga7, Hmox1, Sod2,
Selenow, Cdk11bl1, RGD1561181, Ccl2, Bach1, Rab11b, Hexa, Cd63, Sms, Gdi2, Cnn2, Tram1, Sdcbp, Paics, Clu, Psma4, Sorbs2, Mrpl43, Smad5, Gclm, Myh9, Psmd2, Cyp2c6, Dcakd, Akr7a3,
Nap1l4, Sft2d2, Cfap20, Triobp, UGT1A6, Adora3, Eif2d, Spcs3, Ugp2, C1qc, Timm13, Pfdn5, Tfam, Ccl6, Plbd2, Snx3, Net1, Pgrmc1, Bzw1, Slc3a2, Cltc, Grn, Tmed2, Smim14, Prelid1,
Dusp22, Mgat3, Osbpl9, Rpl10a
